Organism: Homo sapiens
Source: Harmonizome dataset Carcinogenome Chemical Perturbation Carcinogenicity Signatures
Set type: small molecule perturbation
Association: gene-small molecule perturbation associations by differential expression of gene following small molecule perturbation
Measurement: gene expression by L1000 assay

Increased expression (18):
UBQLN2, NUDT9, LCN2, CIAO3, HEBP1, RRS1, ABCC5, HERC6, PLSCR1, BACE2, IKZF1, CHMP6, PNKP, LSR, GPATCH8, NOSIP, IKBKE, NSDHL

Decreased expression (13):
- DHRS7 (dehydrogenase/reductase 7)
- ZNF586 (zinc finger protein 586)
- PPP2R5E (protein phosphatase 2 regulatory subunit B'epsilon)
- OXA1L (OXA1L mitochondrial inner membrane insertase)
- IARS2 (isoleucyl-tRNA synthetase 2, mitochondrial)
- LDHD (lactate dehydrogenase D)
- STUB1 (STIP1 homology and U-box containing protein 1)
- SLC35F2 (solute carrier family 35 member F2)
- SNX11 (sorting nexin 11)
- ATP6V1D (ATPase H+ transporting V1 subunit D)
- EDN1 (endothelin 1)
- CXCL2 (C-X-C motif chemokine ligand 2)
- MAPK13 (mitogen-activated protein kinase 13)

Gene set: CRCGN013_HEPG2_24H:P17
methoxychlor 1.27 um perturbation at 24 h in HEPG2 (Carcinogenome)
